# ADH7

Organism: Homo sapiens
Source: Enrichr library LINCS L1000 CRISPR KO Consensus Sigs
Set type: genes differentially expressed after knockdown, knockout, mutation or overexpression of the named gene
Resource: https://maayanlab.cloud/sigcom-lincs/#/Download

Up-regulated or higher (238):
ADGRF5, UCP2, IL13RA2, F2RL1, LMO2, PER3, CTNNA1, TUBB, PXDN, IL1R1, ZNF232, TMPO, AGTPBP1, TCIM, IFI30, RBP4, LMNB1, FNBP1L, DSTN, E2F2, NEFH, AHNAK2, EPCAM, GALNT6, ATIC,
DDX42, LSR, TACC2, RBP1, NXN, AKR1C2, GRHPR, LITAF, GPRC5A, SST, ASS1, NR4A2, SOX11, PTGS2, CLC, MYO5C, ALDH7A1, RUFY2, MRPL15, APEX1, SOSTDC1, TACSTD2, NPY, AHCY, VDAC1,
UBE2G2, TAGLN2, PGD, RTN2, HTR2B, SLIT2, SCNN1A, APLP2, CA2, RB1, DACH1, JUP, MANSC1, GOT1, IGFBP5, KIF20A, SPINT1, HOXB2, EXT1, VAMP8, SLBP, HLA-DQA1, TNFSF10, RHOB, TNFAIP1,
GPI, SLC25A3, FIS1, MYRF, DLST, DHRS2, FLRT3, F3, DLC1, SRSF1, JUND, CCNB1, MPC2, KRT19, CRABP2, SLC16A5, OLFML3, GHITM, ANXA3, IFITM2, DAPK1, VPS72, SNRPB, GANAB, CACNA1D,
SIK1, HSPA6, ZNF573, FRMD4B, AOPEP, KRT7, CXADR, IFITM1, CRIP2, PRMT1, THSD7A, SIRT3, ABCG1, TFPI2, RCOR1, SEMA3B, PCP4, PTP4A1, NKX2-1, SCGB2A1, KRT18, OXA1L, KRT8, CPB1, CHP1,
MBOAT7, MEX3D, BEX4, GULP1, IER2, PAK1, HYOU1, SMC1A, IFITM3, ACKR3, MPZL2, PATJ, RCBTB2, ASNS, SRC, CELSR2, TIMP1, PCGF3, ESR1, TMBIM1, HMGB3, INPP5A, SLPI, FN1, TYMS,
SLC25A6, EIF2S3, TSEN2, SLC39A4, PIK3C2B, FABP1, ZSCAN31, DICER1, SYCP2, ISYNA1, PTGIS, PUDP, FLNB, PPP1R13B, FBP1, COL4A5, CHST15, CPD, AURKB, PEG3, MUC16, HUWE1, CPS1, TM4SF1, DYNC1H1,
SERPINA1, LIMCH1, AMOTL2, RFTN1, PCNA, DEFB1, CD40, GREB1, AMIGO2, ADI1, PDIA3, TMSB15A, MAVS, MSL1, MMP2, UNC13B, CCN2, FGB, ALDH18A1, DSP, CD93, RAD23B, EFHD1, EZR, DENND3,
DDX21, PDE10A, ENPP2, CES1, ZNF331, HELLS, GATA6, GNAS, TBL1X, POGK, ARHGDIB, AGR2, GABRE, RGS4, RPL10, SLC35E2B, CDCA4, EFNA1, U2AF1, EDN3, SCAF4, SPINK1, PSAT1, CHGB, MSLN,
L1CAM, THBS1, ARMCX2, KAZN, PDLIM1, CRABP1, BSG, ACTB, SLC34A2, NLRP2, SPINT2, PCBP2, HBEGF

Down-regulated or lower (246):
ADGRL3, ADM, AGT, AHSP, AIM2, ALAS2, ALDH9A1, AMDHD2, APOD, APOL2, ASPH, ATOX1, ATP6V1D, BBOX1, BCHE, BCL2A1, BHLHE41, BIRC3, BTG1, BTN3A1, BTN3A2, C1GALT1, CA12, CA9, CAV1,
CCL19, CCL20, CCL21, CCR2, CD2, CD36, CD38, CD44, CD83, CDC5L, CDK14, CEACAM6, CEBPZ, CERS6, CFD, CHI3L1, CHI3L2, CHRDL1, CHST12, CHST7, CLCN3, COCH, COQ8A, CRELD2, CRYAB,
CSRP2, CST7, CSTA, CTNNB1, CTSK, CXCL13, CXCL3, CXCL5, CXCL8, CYP1B1, CYP2J2, DBI, DDX3Y, DGKZ, DHDDS, DIPK1A, DNPH1, DRAP1, EAF2, EEF1AKMT3, EIF1AY, EMC2, EMP3, FABP4, FABP7,
FAM162A, FEM1C, FOSL1, G0S2, GAL, GFPT2, GLRX, GNG12, GPM6A, GPM6B, GPRC5B, GYPC, HBB, HBD, HDAC9, HERC5, HERC6, HILPDA, HMG20B, HMGCS1, HOPX, HS2ST1, HSPA1A, HSPA2, IFI6,
IFIH1, IKBKE, IL17RB, IL27RA, IL32, INTS13, IRF7, IRF8, ITGA7, JARID2, JMJD6, KANK1, KAT2B, KCNJ16, KDM5D, KMO, KRR1, KRT14, LCK, LPL, LTBP3, LTF, LXN, LY6D, MAGEA3,
MARCKSL1, MATN2, MDFIC, MLF1, MMP7, MSMO1, MT1H, MT1X, MT3, MTCL1, MYB, NAT1, NEU1, NFE2L3, NFIL3, NFKBIE, NMB, NME3, NOTCH2, NRN1, NT5E, NXT2, OAS1, PARP8, PCOLCE2,
PCSK5, PDLIM4, PDZK1IP1, PHLDA1, PIM2, PIP, PIPOX, PIR, PLEKHO2, PLIN2, PLOD2, PLPP3, PMP2, PMP22, POLR3G, PPARG, PPIE, PPP1R3C, PRDX4, PRKD3, PTGER4, PTPRZ1, PTX3, RAB29, RAMP1,
RBM34, RELB, RPL36AL, RPS4Y1, RRAGD, RSAD2, RUBCNL, RUNX3, S100A7, S100A8, S100A9, SAFB2, SATB2, SCRG1, SERPINB5, SERPINE1, SERPINE2, SLC15A2, SLC16A1, SLC25A4, SLC2A1, SLC39A14, SLC39A6, SLC6A8, SMS,
SNAI2, SNX10, SOX10, SOX9, SP3, SPATS2L, SPINK2, SPRY1, SQLE, SRD5A1, SRPX, STEAP1, STK17A, SYNM, TAP1, TBC1D4, TBXA2R, TENT5A, TFEC, TIMM22, TIMP4, TMEM106B, TMEM158, TMEM45A, TMEM87A,
TMT1A, TMX1, TNFAIP3, TNFAIP6, TNFRSF14, TRIOBP, TSPO, TUBB2A, TUBB2B, TWF1, UQCRH, USP9Y, VSNL1, WASHC4, XAF1, XYLT1, ZBTB16, ZBTB18, ZNF267, ZNF274, ZNF589
